# atractyloside-2573

Organism: Homo sapiens
Source: Harmonizome dataset CMAP Signatures of Differentially Expressed Genes for Small Molecules
Set type: small molecule perturbation
Association: gene-small molecule associations by differential expression of gene following small molecule perturbation
Measurement: gene expression by microarray

Increased expression (100):
GAN, ANK3, SAA3P, C1R, LIG4, MAN1A1, SLC4A7, CTNNBL1, G3BP1, RNGTT, TSC22D1, TOR1AIP1, MDM4, ITPR2, SP1, CHM, BCL2L2, TBXA2R, THPO, MTAP, ANKRA2, RRP1B, BANK1, DNAJC28, RGS10,
DUSP4, SMAD5, KLF3, GNG7, RPL13, RAD51B, SHMT1, ARPP19, LSM14A, ABCA1, SLC5A2, UMPS, TWF1, GSN, PYCR3, ACOX1, OCLM, PLSCR3, LAT2, BACH1, COQ7, CCL20, GPD2, TBCD, RGS3,
GPR22, ZNF215, EDRF1, GRIP2, E2F5, VAMP4, ABAT, TFDP2, BLVRA, CDKL3, EZH1, MYH14, DAGLA, HIPK3, WDR76, LARP7, ASPH, RXRB, CRTC1, PARP3, FCAR, PHTF2, APLP2, SLC68A1, POMT2,
H4C1, MR1, FUS, ST3GAL4, NF2, DRD2, CAMKK2, INPP5K, TAF13, LOX, GPR153, BMP8B, MTA2, ABHD8, KHSRP, CSF2RA, DCAF13, MAP4, ARHGAP1, COMMD4, SPATA6, FASTKD4, FAM153A, CPQ, LRRK1

Decreased expression (99):
- ADAMTS5 (ADAM metallopeptidase with thrombospondin type 1 motif 5)
- ADGRD2 (adhesion G protein-coupled receptor D2)
- AMT (aminomethyltransferase)
- APOC4 (apolipoprotein C4)
- B3GALT4 (beta-1,3-galactosyltransferase 4)
- BMP15 (bone morphogenetic protein 15)
- C1orf159 (chromosome 1 open reading frame 159)
- CASP5 (caspase 5)
- CBR3 (carbonyl reductase 3)
- CCL21 (C-C motif chemokine ligand 21)
- CD300C (CD300c molecule)
- CDH10 (cadherin 10)
- CDHR2 (cadherin related family member 2)
- CEP97 (centrosomal protein 97)
- CFAP45 (cilia and flagella associated protein 45)
- CHST8 (carbohydrate sulfotransferase 8)
- CLIP2 (CAP-Gly domain containing linker protein 2)
- CNKSR2 (connector enhancer of kinase suppressor of Ras 2)
- COLQ (collagen like tail subunit of asymmetric acetylcholinesterase)
- CPNE7 (copine 7)
- CYP7B1 (cytochrome P450 family 7 subfamily B member 1)
- DNAAF11 (dynein axonemal assembly factor 11)
- EHMT1 (euchromatic histone lysine methyltransferase 1)
- EPN1 (epsin 1)
- EXOSC1 (exosome component 1)
- EYA3 (EYA transcriptional coactivator and phosphatase 3)
- FGF23 (fibroblast growth factor 23)
- FRMPD1 (FERM and PDZ domain containing 1)
- FZD4 (frizzled class receptor 4)
- GABRB2 (gamma-aminobutyric acid type A receptor subunit beta2)
- GNB1L (G protein subunit beta 1 like)
- GSN-AS1 (GSN antisense RNA 1)
- H1-6 (H1.6 linker histone, cluster member)
- H2AC14 (H2A clustered histone 14)
- HAMP (hepcidin antimicrobial peptide)
- HOXB9 (homeobox B9)
- IFNA17 (interferon alpha 17)
- IGFBP2 (insulin like growth factor binding protein 2)
- IGKV3-20 (immunoglobulin kappa variable 3-20)
- IL11RA (interleukin 11 receptor subunit alpha)
- IL1RAPL2 (interleukin 1 receptor accessory protein like 2)
- INF2 (inverted formin 2)
- INO80D (INO80 complex subunit D)
- KCTD15 (potassium channel tetramerization domain containing 15)
- KIAA0319L (KIAA0319 like)
- LIME1 (Lck interacting transmembrane adaptor 1)
- LIMS2 (LIM zinc finger domain containing 2)
- LINC00260 (long independently transcribed non-coding RNA 260)
- LOC729164
- LRRC49 (leucine rich repeat containing 49)
- LY6D (lymphocyte antigen 6 family member D)
- ME3 (malic enzyme 3)
- N4BP2L2-IT2 (N4BPL2 intronic transcript 2)
- NCS1 (neuronal calcium sensor 1)
- NT5DC3 (5'-nucleotidase domain containing 3)
- OLFM4 (olfactomedin 4)
- PAIP2B (poly(A) binding protein interacting protein 2B)
- PCBP4 (poly(rC) binding protein 4)
- PCDH12 (protocadherin 12)
- PDE8B (phosphodiesterase 8B)
- PER3 (period circadian regulator 3)
- PHC1 (polyhomeotic homolog 1)
- PKD1L1-AS1 (PKD1L1 antisense RNA 1)
- PLAT (plasminogen activator, tissue type)
- PMEL (premelanosome protein)
- POLL (DNA polymerase lambda)
- POM121 (POM121 transmembrane nucleoporin)
- PPFIA4 (PPFI scaffold protein A4)
- PRO2964
- PRR7 (proline rich 7, synaptic)
- RAB40A (RAB40A, member RAS oncogene family)
- RAPGEFL1 (Rap guanine nucleotide exchange factor like 1)
- SCUBE3 (signal peptide, CUB domain and EGF like domain containing 3)
- SERPINI2 (serpin family I member 2)
- SH2D3C (SH2 domain containing 3C)
- SIGLEC9 (sialic acid binding Ig like lectin 9)
- SLC12A8 (solute carrier family 12 member 8)
- SLC26A4 (solute carrier family 26 member 4)
- SLC44A1 (solute carrier family 44 member 1)
- SLC5A5 (solute carrier family 5 member 5)
- SLC9A3 (solute carrier family 9 member A3)
- SLCO1B1 (solute carrier organic anion transporter family member 1B1)
- SOX12 (SRY-box transcription factor 12)
- SPEF1 (sperm flagellar and cilia associated 1)
- STX11 (syntaxin 11)
- SULT1B1 (sulfotransferase family 1B member 1)
- TAF15 (TATA-box binding protein associated factor 15)
- TAS2R1 (taste 2 receptor member 1)
- TAS2R10 (taste 2 receptor member 10)
- TBX19 (T-box transcription factor 19)
- TMEM212 (transmembrane protein 212)
- TMEM53 (transmembrane protein 53)
- TRAF2 (TNF receptor associated factor 2)
- TRANK1 (tetratricopeptide repeat and ankyrin repeat containing 1)
- TRAPPC14 (trafficking protein particle complex subunit 14)
- USP5 (ubiquitin specific peptidase 5)
- ZNF280A (zinc finger protein 280A)
- ZNF710 (zinc finger protein 710)
- ZNF76 (zinc finger protein 76)
